LJP006 BT20 3H-QL-XII-47-0.04
Homo sapiens, Enrichr library LINCS L1000 Chem Pert

Set type: genes differentially expressed after treatment with a drug or compound
Resource: https://clue.io/

Up-regulated or higher (24):
ATF3, CHIC2, CYP1B1, EIF5A, GADD45A, HCAR3, IER3, JUN, KDM3A, LPAR6, MAFF, MMP7, OPN3, RHOB, RND3, SCYL3, SOX9, TBX3, TES, TFAP2C, TIPARP, TM4SF1, TRIB1, TRIM2

Down-regulated or lower (15):
MXRA5, SYT1, TMEM47, ABAT, CAPG, SEL1L3, HPRT1, LGALS1, ATP2A2, EIF5A, SPP1, FAS, F2R, FERMT1, CTSB
